Syncrip OE mouse GSE13130 sample 114
Mus musculus, Enrichr library Gene Perturbations from GEO

Study: GSE13130
Set type: genes differentially expressed after knockdown, knockout, mutation or overexpression of the named gene
Resource: http://www.ncbi.nlm.nih.gov/geo/

Up-regulated or higher (326):
Aacs, Loricrin, Abcd3, Acp2, Adam23, AF251705, Agrn, AIM1, Akr1b1, Anxa3, Anxa8, Apobec1, Apoe, Asah1, Asl, Atmin, Atp11b, AW112010, B2m, Batf3, BC022960, Birc5, Bst1, Bst2, Btg2,
C1qa, C1qb, C1qc, Cadm1, Calcb, Calm4, Camkk2, Casp7, Cbl, Ccdc25, Ccl3, Ccl9, Ccrl2, Cd14, Cd1d1, Cd274, Cd300a, Cd302, Cd52, Cd68, Cd74, Cd83, Cdk1, Cenpa, Ch25h,
Chmp1b2, Chuk, Ckb, Cldn1, Clec4d, Clec4e, Clec4n, Clgn, Cmc2, Csprs, Ctsa, Ctsb, Ctsc, Ctsd, Ctsh, Ctsl, Cyb5a, Cyba, Cyp51, D9Ertd306e, Dbi, Dennd2b, Dexi, Dmkn, Dnajc10,
Dsp, Dusp2, Dynll2, Eif4a2, Emp3, Eno3, Eps8, Epsti1, Erdr1x, Erg28, Ets2, Fabp5, Fam13b, Fam161a, Fasn, Fbxo33, Fdft1, Fdps, Fes, Fgl2, Fndc4, Fos, Fst, Gadd45g, Galnt1,
Gbp3, Gbp7, Gbp8, Ggta1, Gigyf1, Gla, Gm13363, Gm20559, GM3601, Gm5879, Gns, Got1, Gpbp1, Gphn, Gpr137b, Gpr137b-ps, Gpx1, Grn, Gusb, Gyg1, H2-Aa, H2-Ab1, H2-Eb1, H2-M3, H2-T23,
Hdac2, Hexa, Hmgb2, Hmgcr, Hmgcs1, Hmgn2-ps1, Hmox1, Hnrnpll, Idi1, Ier2, Ifi202b, Ifi204, Ifi205, Ifi209, Ifi211, Ifi27l2a, Ifi30, Ifi35, Ifi47, Ifih1, Ifit1, Ifit2, Ifit3, Ifitm2, Igf2r,
Igtp, Il15, Il1b, Il1rn, Irf6, Irf7, Irgm1, Irgm2, Isg15, Isoc1, Jag1, Kdm6a, Klf10, Klf4, Klf6, Klk7, Klra17, Klrc1, Krt10, Krt16, Lad1, Lamp1, Lasp1, Lgals1, Lgmn,
Lilrb4a, Lima1, Lmo7, Lpl, Lst1, Lyz1, Lyz2, Maff, Magohb, Malat1, Man2a1, Marco, Metrnl, Mgl2, Mis18bp1, Mmp12, Mndal, Mob1b, Mpeg1, Mrtfa, Ms4a4b, Ms4a6b, Ms4a6d, Msmo1, Psap,
Mvd, Mx1, Nmi, Myo5a, Nabp1, Nampt, Napsa, Nbea, Ncoa6, Ndrg4, Neat1, Nectin1, Nectin2, Nfil3, Nfkb1, Noct, Nrp1, Nrp2, Nsdhl, Oas1a, Oas2, Oasl2, Ostf1, Parp12, Parp14,
Parp9, Pcyt2, Pdia3, Peli1, Perp, Pf4, Pgap2, Pgap4, Phxr1, Phyh, Pik3cg, Pik3r1, Pira1, Pira2, Pirb, Pkib, Pla1a, Plek2, Plekha1, Plgrkt, Ppbp, Prdx6, Prkcd, Procr, Psmb9,
Ptger4, Puf60, Pus10, Ranbp2, Rasa4, Rbm39, Rel, Rell1, Rgs1, Rgs2, Rmnd5a, Rnf103, Rnf115, Rtp4, S100a4, Samhd1, Sc5d, Cd36, Scd2, Sdhaf1, Sec24d, Serpinb1a, Serpinb2, Spp1, Shcbp1,
Slc27a3, Slc33a1, Slc37a2, Slc3a2, Slc6a4, Slc71a2, Slfn8, Smpdl3a, Snhg16, Snord47, Sphk1, Srsf5, Srsf7, Stard4, Stat1, Stxbp6, Syngr2, Tap2, Tcaf2, Tcirg1, Tent5c, Tes, Tgfbi, Tgm2, Tkt,
Tlr1, Tmed3, Tmem106a, Tmem176b, Tnfaip8, Tnfrsf11b, Tnnt2, Trim24, Trim25, Trim30a, Trim30d, Trim59, Tslp, Tspan17, Tspan3, Tsr1, Tuba3a, Tubb2a, Tubb2b, Usp25, Vdr, Vil1, Vopp1, Vrk1, Zbtb18,
Zc3h12c

Down-regulated or lower (274):
Tex14 Sod1 Slc44a1 Tjp1 Fxyd5 Lpin1 Uxt Tubb5 Slc22a5 Ctla2b Sema4f Dgkg Ramp3 Itprid2 Fuca1 Nfe2l2 1200015M12Rik Mif Emc8 Ppic Dennd5a Cdc123 P2rx5 Tubb6 Ivns1abp
Pla2g4a Hmgcl Il1r2 Dgka Raly Adipor2 Nqo1 Pitpna Hvcn1 D15Ertd30e Ackr3 Csf1r Ctla2a Nudt9 Iars1 D030029J20Rik Eif4g3 Palld Ssna1 Cfap36 Arl4c Itch Sdcbp2 Il4i1b Emp1
Cd3g Mia2 Pink1 Snrnp70 Scp2 Stat4 Ahrr Tm2d2 Gcnt1 Itih1 Wdr83os Kansl2 Ndrg1 Macroh2a1 Slc4a7 LOC381765 Gpc1 Rhob Atxn10 Mrpl41 Ppa2 Htra1 Ints4 Paics Trio
Rgcc Mfge8 Clasp2 Phf10 H2ac18 Tnfaip2 Rsbn1 Vps26c Col16a1 Hacd2 Ncf1 Smad4 Slc22a21 Gpi1 Csf2rb2 Cd2 Lpp Sdhaf4 Gramd1a Nop10 Pdk3 Frmd6 Man1a Esd Reep1
H2-Q10 Klrd1 Ppp1r18 Fhod3 Zbtb1 Suox Sh3bp5 Nrbf2 G6pdx Clec2d Parp8 Niban2 Pnpla8 Mapk1 Gsn Phc2 Otulinl Hsd17b11 H2bc4 Depdc7 Tmem50b Panx1 Flnb Inpp5b Socs5
Stk24 H3c15 Tspan8 Pgf Gsdme Cdkn1b Pkp2 Ankrd33b Gca Atp1a1 Crybg3 Hspe1 D030056L22Rik Acaa1b Tmem71 Lgals3 Deptor Herpud1 Lpar1 Ppp3r1 Lonp1 P2ry14 Cerk Selenom Irf8
Arl3 Pla2g7 Ovgp1 Snx17 Pdcd4 Mrps12 Adgre1 Avil Mob4 Zfp277 Ddit4 Irs2 Rab12 Prnp Cryaa Dusp16 Slamf7 Asns Gldc Fcgr2b Gm3373 Smox Serpinb1b Iah1 Sema6d
Slc15a3 Akr1c18 Rcbtb2 Pgk1 Sgk1 Dnajc14 Lmo2 Gramd2b Gm2897 Smim3 Pex12 Cd24a Mfhas1 Nr4a2 Avpi1 Spint1 H2bc13 Flt3 Abcb1b Gsto1 Tpm2 Lrrfip2 Satb1 Appl2 Cd3d
Pals2 Atf5 Dr1 Itgb7 Atp6v0d1 Hif1a Emb Pomp Fam107b Errfi1 Klhl5 Arl6ip5 Gpalpp1 Tiparp Emp2 Atp5mk Ido1 Rab34 Fermt2 Anxa1 Dennd11 Mdh2 Naa20 Ank Rfk
Arrb1 Acot13 Sesn3 Plscr1 A630038E17Rik Hmgn5 Runx2 Ppdpf Cotl1 Vcp Pls3 Gm9790 Hspa4l Tcim Gnb4 Pmaip1 Trat1 Ncf4 Romo1 Havcr2 Pkm Ptgs2 Epcam Med12l Secisbp2l
Gpx4 Ier3 Trgv3 H2bc22 Pla2g2d Rin2 Paf1 Zfp52 Fryl Fkbp6 Gpd2 Arhgap17 E430024C06RIK Hspd1 Ndufb10 Gpnmb Zfp948 Arrb2 Sytl2 Mcub Il18 Mmd C78339 Gdi2
